K562 ROXADUSTAT 10UM 24H
Homo sapiens, Enrichr library Sciplex Drug Perturbation Signatures 2025

Set type: genes differentially expressed after treatment with a drug or compound
Resource: https://jaspar.elixir.no/

Up-regulated or higher (498):
ABCC1, ABCC3, ABHD12, ACSM3, ACTR3C, ACVR1, ADAMTS14, ADGRE5, ADGRV1, AGAP1, AGFG1, AGO3, AGPAT5, AGPS, AGR2, AIG1, AK4, AKAP10, AKAP8L, ALDOC, ALS2, ANGPT1, ANK1, ANKIB1, ANKRD17,
ANO10, APOBEC3C, APTX, ARFGAP3, ARHGAP18, ARHGAP24, ARHGEF2, ARID4B, ARIH1, ASAP1, ASPH, ASXL1, ATF6B, ATG12, ATP11A, ATP11B, ATP1B3, ATP2B1, ATXN2, B3GNT2, BACH2, BCL2L13, BCL6, BNIP3, BRAF,
BRIP1, BTBD1, BTBD7, BUB1, CAB39, CALR, CALU, CAP1, CAPZA1, CARM1, CAVIN1, CBL, CCDC12, CCDC91, CCM2, CCNT2, CCNY, CDC14A, CDC42BPB, CEP128, CERT1, CFAP161, CFAP20DC, CFDP1, CFH,
CHIC2, CIZ1, CLIP2, CLU, CMC4, CMIP, COA1, COG5, COMT, CORO2A, CPED1, CPQ, CREBBP, CRLF3, CSNK1A1, CSTF3, CUX1, CWC27, CYBRD1, CYP11A1, CYRIB, DAG1, DCAF6, DCTN2, DENR,
DGCR8, DKC1, DMD, DNAH14, DNM1, DNM2, DNM3, DNPEP, DST, DSTN, DYNC1LI1, DYNC2I1, DYRK1A, EGF, EGFL7, EGLN3, ELAVL1, ELMOD3, ELOF1, ELP2, ELP4, ENO1, ENPP3, ENSA, ERC1,
ERO1A, ESYT2, ETV1, EXOC2, EXOC4, EXOC6, EZR, FAM13A, FAM168A, FAM193A, FAM222B, FAM228B, FANCL, FBXL17, FBXL20, FBXO11, FBXO28, FBXW7, FGGY, FKBP15, FLNB, FLOT1, FLOT2, FNBP1, FPGS,
FRYL, FTL, FYCO1, GABRB3, GALM, GAPDH, GATAD2B, GBE1, GDNF, GNPDA1, GOLM2, GPATCH8, GPC5, GPR107, GRB2, GRIN2D, GTF2I, GTPBP2, GYS1, H4C8, HADHA, HAT1, HBA2, HBE1, HBG1,
HDAC1, HELZ, HERC2, HERC4, HIBCH, HIC2, HILPDA, HMOX2, HPGD, HSDL2, IDH1, IKBIP, IKBKB, IMMP2L, INIP, INO80, INTS9, IRF2, ITCH, ITGA5, ITGAV, JAK1, KANSL1, KCNT2, KDELR1,
KDM4C, KIAA0232, KIAA1958, KIF2A, KLF6, KLHDC10, KMT2A, KMT5B, KRCC1, KRT8, KSR1, LARP4B, LATS1, LDHA, LDLR, LIMA1, LIMD1, LMBRD1, LMNA, LNX1, LOC112694756, MACC1, MAGT1, MAP2K4, MAP4,
MARCHF6, MARCHF8, MARK4, MBD5, MBOAT2, MCPH1, MED13L, MED15, METTL15, METTL16, MFGE8, MFSD12, MGA, MGST3, MICALL2, MIGA2, MIPOL1, MKLN1, MKNK1, MLLT10, MLXIP, MOB3A, MRPL13, MRPL14, MRPS27,
MTHFD1L, MUSK, MYCBP2, MYLIP, MYO16, MYO18B, MYO19, MYPOP, N4BP2L2, NCAPG2, NDE1, NDRG1, NDUFAF6, NDUFV1, NEB, NEBL, NEDD4L, NEK1, NF1, NFAT5, NLRP1, NOA1, NOL4L, NOSTRIN, NPEPPS,
NPLOC4, NSD2, NT5DC3, NUBPL, NUP62, OLA1, OR2AT4, OSBPL8, OTUD7B, OXSR1, P4HA1, PABPC1, PAN3, PAPOLA, PARG, PCMT1, PDIA3, PDPK1, PDPR, PDSS2, PFKFB4, PGK1, PGPEP1, PHF20, PICALM,
PKM, PLCB1, PLD3, PLEC, PLEKHA2, POFUT4, POLR3A, PPHLN1, PPP1R12B, PPP1R8, PPP1R9B, PPP2CB, PPP2R1B, PPP2R5C, PPP3CA, PPP3CB, PPP6R3, PRDM2, PRKCB, PRPF8, PRRC2B, PRUNE1, PSMD5, PTK2, PTK2B,
PTPRB, PUM3, PUS7, QKI, R3HDM2, RAB10, RAB1A, RABEP2, RABGAP1L, RABGEF1, RAD51B, RAI14, RALA, RALY, RANBP2, RAP1B, RAPGEF1, RARS2, RASA2, RBBP5, RBFOX2, RBM39, RBM5, RC3H1, RFX7,
RHOBTB3, RHOQ, RICTOR, RIOK3, RLF, RMDN3, RNF111, RNF138, RNF19A, RNF214, RPL12, RPL14, RPL32, RPL5, RPS25, RPS5, RPS6KA5, RTTN, RUFY2, RUNX1, SAE1, SARS2, SCAMP3, SCFD1, SDHA,
SEC24A, SEC31A, SEH1L, SENP6, SEPTIN6, SERINC1, SET, SETD5, SF3B3, SGMS1, SLC10A7, SLC25A37, SLC25A43, SLC2A13, SLC2A3, SLC30A7, SLC31A1, SLC37A3, SLC38A2, SLC6A8, SLCO2B1, SMYD3, SNAP23, SND1, SNX1,
SNX25, SORBS1, SOS1, SOX6, SP3, SPATS2, SQSTM1, SREK1IP1, STAT5B, STEAP1B, STXBP1, SUGP2, SWI5, SYCP2L, SYT10, TACC3, TANK, TAOK1, TBCD, TBK1, TCF20, TECPR1, TENM1, TENT2, TFDP2,
TFPI, TFRC, THADA, TLN1, TMEM116, TMEM120B, TMEM123, TMEM131L, TMEM165, TMEM245, TMEM41A, TMEM41B, TMEM63B, TMOD1, TMSB10, TNFAIP8, TNFRSF10B, TOM1L2, TP63, TPT1, TRA2A, TRAPPC3, TRIM33, TTBK2, TUBB6,
TULP4, TUSC3, TXNIP, TXNRD1, TYW1B, U2SURP, UBA52, UBA6, UBAP2, UBE2H, UBE2O, UBE3D, UBR3, UHMK1, UNK, USP20, USP37, UXS1, VAC14, VAPA, VCL, VPS54, VTI1A, VWDE, WDR33,
WDR70, WRN, WWP2, XPO1, XPO5, YWHAQ, YWHAZ, ZBTB20, ZBTB35, ZC3H13, ZC3H7B, ZC3HAV1, ZFAND3, ZNF175, ZNF207, ZNF292, ZNF43, ZNF451, ZNF586, ZNF638, ZNF846, ZRANB3, ZSWIM8

Down-regulated or lower (499):
AAGAB ABCB7 ABCC5 ABL1 ABL2 ACLY ACSS2 ACTR2 ADAMTS3 ADAT2 ADCY7 AFF1 AFG3L2 AHCTF1 AHCYL2 AHNAK AK1 AKAP9 AKIRIN1 ANK3 ANKRD11 ANKRD28 ANTXR2 APOC1 ARFGEF1
ARFGEF2 ARHGAP11B ARHGAP21 ARHGAP6 ARID1B ARL15 ARPC5L ASH2L ASPM ATAD2B ATG10 ATG5 AZIN1 BAZ1B BAZ2B BCL2L1 BIRC6 BLVRB BRCC3 BRWD1 BSG BST2 BUD23 C1QBP CAMK2G
CAPN7 CAPRIN1 CASTOR2 CBFA2T3 CBX3 CBX5 CCAR1 CCDC137 CCDC18 CCDC57 CCDC88A CCNI CD58 CD59 CDC25C CDC42BPA CDC73 CDK1 CDR2 CELF2 CEMIP2 CENPC CENPE CENPF CEP192
CERS6 CHCHD3 CHST11 CIP2A CKAP5 CLASP2 CLTC CLYBL CMC1 CNKSR3 CNOT10 COX8A CREB5 CRPPA CRTC1 CRTC3 CS CSE1L CTBP2 CTDSPL CTPS1 CUL3 DAAM1 DCAKD DCHS2
DCTN4 DENND1A DENND4A DHX15 DIAPH1 DIAPH3 DIP2A DLG1 DMXL2 DNA2 DNAH8 DNAJC3 DNAJC5 DNASE2 DNMT1 DPEP2 DSTYK DYNC1H1 E2F3 ECHDC1 ECPAS EDARADD EEF2 EEFSEC EHBP1L1
EHMT1 EIF1 EIF2B3 EIF2S3 EIF4G1 EIF4G2 EIF5B ELOVL5 EML4 EPB41L2 EPRS1 ERI1 ESF1 EYA3 EZH2 F2RL3 FAF1 FAF2 FAM120B FAM168B FAM241A FANCD2 FBXO17 FDFT1 FDPS
FGF13 FLNA GAB2 GABRE GALNT5 GATAD2A GFOD1 GFPT1 GLCCI1 GLG1 GMDS GMPR GNAQ GNGT1 GON4L GOSR1 GPBP1 GSE1 GSK3B GSTCD GTF2E2 GTF2H3 GYPE H2AC6 H2BC8
HACD3 HADHB HECTD4 HEPH HIBADH HIP1 HIPK2 HMBOX1 HMMR HNRNPR HNRNPU HNRNPUL1 HOMER1 HS3ST3A1 HSP90AA1 HSPA4 IGF2BP2 ILF3 IQGAP1 ITFG1 ITFG2 ITM2B IWS1 JMJD1C KAT6A
KDM5A KDM6A KHDRBS1 KIF11 KIF14 KIF4A KMT2C KMT2E KNL1 KPNA3 KPNA4 KPNB1 KRIT1 KTN1 LAPTM4B LARP1B LARP4 LBR LIN52 LIN9 LPIN2 LRCH3 LRIF1 LRP12 LRRC61
LTN1 LUZP1 LYPLA1 MAGI3 MAML2 MAN1A1 MAN1A2 MAN2A1 MAP2K2 MAP3K5 MAPK1 MAPK14 MAPK8 MAST2 MAST4 MBNL1 MCAM MCM10 MCM9 MDM4 MED12 MEIOB MEIS2 METTL8 MGME1
MICAL2 MICU1 MINDY2 MKI67 MRPL42 MSN MTCL2 MTDH MTF2 MTHFR MTOR MTPN MVD MYH10 MYO1D MYO6 MYO9A NAA15 NCAM2 NCAPD2 NCKAP1 NCOR1 NDC1 NIBAN1 NIPBL
NLK NMU NOLC1 NPC1 NR6A1 NRDC NRIP1 NSMCE2 NUCKS1 NUP188 NUP205 NUP210 NUP214 OFD1 OGDH OTUD5 OXNAD1 PA2G4 PARD6B PARP4 PCM1 PCSK7 PDCD11 PDSS1 PDXK
PEAK1 PHF2 PHKB PHTF2 PITRM1 PLCL1 PLEKHM2 POLA1 POLK POU2F1 PPARD PPM1E PPM1H PPP2R5A PRAME PRC1 PRIM1 PRKAR2B PRKCA PRKCSH PRKDC PRKRIP1 PROC PRPF40A PRRC2C
PSMA1 PSMA3 PSMD14 PSPC1 PTBP3 PTH2R PTPN2 PTPN7 PUM1 QSER1 R3HDM1 RAD23A RAI1 RB1 RBBP6 RBM15 RDX REEP3 RESF1 RFC2 RHOH RHOT1 RIPOR3 RNF157 RNF217
RNPS1 RORA RPL11 RPL27A RPS10 RPS11 RPS8 RPSA RRM1 RSBN1L RSL1D1 S100A11 SACK1A SAMD4A SBNO1 SCAI SCD SCFD2 SCLT1 SELENOF SEMA4B SENP5 SERGEF SERPINA2 SETD2
SF3A3 SFT2D2 SH3D19 SIL1 SIPA1L1 SLAIN2 SLC19A1 SLC20A2 SLC22A23 SLC25A21 SLC25A33 SLC30A6 SLC35F2 SLC39A11 SLC4A2 SLTM SMARCAD1 SMARCC1 SMC4 SNW1 SNX9 SOAT1 SPTBN1 SRBD1 SRP72
SRPK2 SRRM1 SRRM2 SSR3 ST3GAL3 ST6GAL1 ST8SIA6 STIM1 STMN1 STON2 STRIP2 STX5 SYNCRIP TAF2 TAF3 TANC2 TAPBP TBC1D4 TBC1D5 TBL1XR1 TCERG1 TET1 TET3 TFCP2 THRAP3
TICRR TK1 TLE5 TMBIM6 TMEM131 TMEM135 TMEM161B TNIK TNPO1 TNRC6A TNRC6B TOP2A TOP2B TOPBP1 TPR TPX2 TRAK1 TRAPPC8 TRMU TRPC4AP TRPM7 TSLIG1 TTC1 TTC17 TTC28
TTC7B TUG1 TUT4 TWSG1 UBA2 UBAC1 UBE2G2 UBE2L3 UBE4B UBR5 UBTF UGGT1 UIMC1 UNC13D UNKL UPF3A USP48 USP6NL UVRAG UXT VARS1 VDAC3 VIRMA VPS13C VPS53
VRK1 WASF2 WDR20 WNK1 WWOX XRCC2 XRCC4 XYLB YES1 YME1L1 ZBED4 ZC3H4 ZC3H7A ZEB2 ZFP36L1 ZFPM2 ZFR ZKSCAN1 ZNF106 ZNF609 ZNF644 ZNF721 ZNF83 ZZZ3
